Organism: Homo sapiens
Source: CM4AI KOLF21J CRISPRi Gene Perturbation Atlas, Harmonizome

Up-regulated genes (263):
LOC124903372, BMX, TMA7, PCDHGB6, ERVW-1, TBX6, RPH3A, IFT70B, DCST1, DDX53, MYO16, ST6GALNAC1, GJD3, SOX21, TMEM196, SLC39A12, OR2H2, TASP1, OLIG1, SMIM31, BCAS1, RFPL2, CX3CL1, ALOXE3, HPD,
SEMA3B, TMEM255A, DAW1, TRIM60, ZNF503, IBTK, TCF7, AKAP5, DCX, TNFRSF19, ZNF491, CMKLR1, ANKRD62, ZNF582, ENKUR, BBS5, FGF9, JAG2, COL17A1, ZNF571, ZNF292, CD7, FNDC3A, ACKR3, PPM1H,
NBPF9, NOTCH2NLR, MLIP, NAXD, SOX7, OR10A2, POPDC3, ALDOC, MIA, ANKRD31, MISP3, ATXN7L2, GRIN2C, TLL1, KATNAL1, OR2A1, NFAM1, SLC25A45, MYO3B, VPS54, MAP1LC3B2, NTM, KCTD21, RAB5B, TIGD2,
HKDC1, SLC31A2, ETV1, H4C1, RAG1, ZNF227, ARMC5, LOXL4, FAM177B, LANCL2, FOXL2, NECTIN4, MYH2, NOS3, CCNA1, GSTT2, TMEM61, GSK3A, RBP5, NCMAP, PPP1R27, SOX1, PPY, GRXCR2, CHRNA9,
RNF113B, CFAP157, F11, SLC22A1, EXD1, ICAM2, DPEP1, TM4SF19, TEKT2, WNT9B, CPLX1, NMUR2, AGO4, CSRNP1, CFAP100, WNT16, GBA3, ZNF282, LRRD1, ZMYM3, LTB4R2, FYB2, PF4, EXOC3L1, AVPI1,
CLCN1, ADPRH, ZDHHC9, DSCAML1, SPACDR, FZD9, TMEM213, CRLF2, GARIN2, COBL, PARD3, APOA1, CDH12, AHRR, ITIH4, EDDM13, N4BP1, REC114, RP1L1, H1-6, PRG2, PAH, CERS3, CCDC177, SLC14A2,
OPRL1, UAP1L1, PTPN4, GSTT2B, PON3, DIO1, TAF12, HAPLN2, KCNA7, SPHK1, FMO3, SNAP91, ABCD1, TEX46, LY6K, FNDC11, ZKSCAN1, ALOX15B, TMIGD2, BATF2, IQSEC1, CCDC138, KLF5, HRH1, GABRP,
INSR, PRRT1, PPP1R14C, SYT10, ELAPOR1, H2BC3, PEAK3, PRPH, TRIM74, MEIOSIN, TMPRSS9, DOC2A, PLEKHD1, MTMR11, KPNA7, TMTC1, HSD17B8, GSDMA, NLRP7, CMSS1, DNAH1, OXT, ADCY10, ADGRD2, PCSK4,
CACNG2, WFIKKN1, ANKRD37, BNIP5, FRMD4A, NUCB2, NHLRC4, UACA, PCDHA5, TRMT2B, RGPD1, CORIN, FRMPD2, PLEK, GREP1, TPPP, ABCG4, PRSS51, IRF4, FABP12, CLCNKA, SLC10A7, FGF16, RNF207, SPON2,
DDAH1, HSD17B3, SPINK4, CEP76, GSG1, ASXL3, MYH3, PCYT2, RIN1, PROB1, PRSS53, CAAP1, PPIL3, THOC2, SERPINI1, SKIDA1, SYNDIG1L, ASMT, CYP11A1, FADS6, ZMYND10, MGAT4D, NOTCH2NLB, PRDM16, HTR1A,
LTA4H, RAX2, SFXN5, ALDH3B1, OR2A12, CYP4A11, SSC5D, MINDY4B, PDYN, ADIRF, LY6G5B, SCIN, RAB24

Silenced gene: GTF2F2
